Smchd1 Neural Stem Cells GSE111726 1
Mus musculus, Enrichr library RNAseq Automatic GEO Signatures Mouse

Study: GSE111726
Set type: genes differentially expressed between conditions of a GEO RNA-seq study

Up-regulated or higher (250):
1700030C10Rik, 2810047C21Rik1, 3110021N24RIK, 5730507C01Rik, AC149090.1, Acer3, Acy3, Adam22, Aire, Ak1, Araf, Atf7ip2, Atp6ap1, B4galt4, B630019K06Rik, Bcap31, Bglap3, Bhlhe22, Bicdl2, Ccdc201, Ccdc22, Ccng1, Cd81, Cdk16, Cdkn1a,
Cdx4, Celf5, Cep170b, Cers4, Chic1, Chrd, Cited1, Clcf1, Cldn34c1, Cldn9, Commd3, Cox6b2, Cpa6, Crb3, Crlf2, Csf2ra, Cstf2, Ctps2, Cul4b, Ddx43, Dennd1b, Depp1, Dnase1l1, Dtx1, Dusp4,
Ebp, Echdc3, Eda2r, Emd, Enpp5, Erap1, Eras, Ercc6l, Espn, Exoc4, Fam3a, Fam50a, Flna, Flt3, Foxa2, Foxo4, Ftsj1, Fundc1, Fxyd1, Fxyd3, G6pdx, Gabbr1, Galr1, Gbp7, Gdi1,
Glb1l2, GM10040, Gm10297, Gm10406, Gm11400, Gm12543, Gm13285, Gm16505, Gm17970, Gm20482, Gm2420, Gm2897, Gm2974, Gm3411, Gm3512, Gm3558, Gm43191, Gm4859, Gm5784, Gm6356, GM9864, Gpc3, Gpc4, Gpkow, Gria3,
Gripap1, Hdac6, Herc3, Hsd17b10, Hsf3, Htatsf1, Huwe1, Idh3g, Ifitm1, Igbp1, Ikbkg, Il13ra1, Inha, Inka2, Ints6l, Iqcb1, Kcna1, Kif12, Kndc1, Krt83, Krt86, Ky, L1td1, Lage3, Laptm4b,
Ltbp4, Map3k20, Marveld3, Mcts1, Med12, Mkrn3, Mmgt1, Mospd1, Myo5c, Naa10, Ndn, Ndufa1, Ndufb11, Nkap, Nlrp5, Nlrp5-ps, Nol4, Nono, Noto, Ogt, Or2y7, Otud5, Oxtr, Pam, Pcdh11x,
Pcdha11, Pcdha4, Pcdha6, Pcdha7, Pcdha8, Pcdhb11, Pcdhb12, Pcdhb16, Pcdhb19, Pcdhb2, Pcdhb22, Pcdhb3, Pcdhgb4, Peg12, Pgk1-rs7, Phf8, Phka1, Pin4, Pisd-ps1, Pja1, Pla2g7, Ccn3, Pm20d1, Pqbp1, Pkd1,
Prrg3, Pwwp4a, Pygm, Rab3gap1, Rad51ap2, Rbm10, Rbm3, Rnf43, Rorc, RP23-74O12.8, RP24-77E13.4, Rpl10, Rpl10-ps3, Rps4x, Rtl8a, Rtl8b, Rtl8c, Rxylt1, Sdc2, Sesn2, Sfi1, Sgip1, Shroom4, Slc1a7, Slc35a2,
Slc38a6, Slc60a2b, Smc1a, Smim10l2a, Snx12, Sp140l2, Sparcl1, Ssr4, Ssu2, St14, Stag2, Steep1, Stim1, Stra6l, Suv39h1, Svop, Syt12, Syt13, Taf1, Tars3, TAZ, Tbc1d25, Tcp11l1, Tfe3, Tgfbr3l,
Thoc2, Timm17b, Tmem164, Tmem8b, Tmlhe, Tnk1, Trp53inp1, Tspan15, Uba1, Ubl4a, Usp11, Vamp7, Vbp1, Vma21, Wdr13, Xiap, Xlr, Ybx2, Yipf6, Zdhhc1, Zfp125, Zfp449, Zmym6, Zpbp2, Zrsr2

Down-regulated or lower (250):
Wnk3, Gm7290, Eral1, Itsn1, Phf23, Hspa8, Mtmr4, Lsm1, Pfn1, Heatr1, Kif5a, Gm21985, Polr1e, Ap2m1-ps, Klf14, Dnajb1, Nubp2, Syne2, Gemin4, Mdn1, Mrpl18, Mtf1, Chmp7, Gm15710, Tor1aip2,
Mknk2, Mtmr14, Usp25, Ttll1, Heatr5a, Grip2, Pspc1, Uck2, Ttf1, Sema3a, Smpd3, Hars1, Ahdc1, Wasf1, Plekha6, Fgfr3, Melk, Pfdn6, Cep43, Cd80, Samd5, Bcat1, Lpar3, Ift70a2, Nmt1,
Pcdhac2, Rpl31-ps8, Mtor, Cpap, Rpl17-ps10, Lars1, Traf7, Pcdhgc3, Adamts1, Pwwp4b, Cuta, Rasl11a, Ptgr3, Lhfpl2, Ywhag, Dffa, Rpl13a, Espl1, Postn, Rrm2, Blcap, Sfrp1, Pkdcc, Ifrd2, Septin11,
Polr2e, Men1, Rnd2, Tnfrsf19, Twnk, Tmem129, Gm10233, Rgl1, Prokr1, Cd2, Atp2b1, Tecpr2, Col3a1, Taf3, Akap12, Cenpf, Nup35, Mrpl11, Fbn1, Rarb, Coq5, GM28285, Lars2, Herc1, Fgfr2,
Coro1c, Pld5, Pik3c3, Chd4, Ankhd1, Klhdc3, Gm6335, Zfyve26, Mroh6, Ncoa3, Erf, Rcc2, LHFP, Syngap1, Fam53b, Ttc23, Nnat, Hspbp1, Atm, Nde1, Zmat5, Ubap1, Gm15459, H1f3, Cdc42ep4,
Casp8ap2, Eif2b2, Gm6166, Chlsn, Rab11b-ps2, Rcc1, Ing1, Pcdhgb6, Myo16, Nicol1, Gm28035, Frat2, Ttc27, Cpsf2, Gzmk, Tfdp2, Taf9, Tmem108, Gm28539, Cdc6, Gm13534, Ocel1, Olfml2b, Ndufv1, Cabin1,
Meis2, Frat1, Vps37b, Cdx1, Nfam1, Jsrp1, Tgtp1, Gm31520, Sytl2, Max, Ak5, Tshz2, Hnf1a, Eif2b4, Anks1, Ift20, Dip2b, Pygo2, Isyna1, Mtx1, Trmt10a, Mns1, Zfp608, Gtf2h4, Znhit1,
Birc5, Clic4, Cnn3, Smchd1, Smg8, Prrt2, Tmem43, Bicd2, Cdca5, Vma12, Zcchc17, Phf5a, Sh3bgrl2, Aif1l, Mrc2, Zxda, Aurkb, Atf4, Enpp2, Dram1, Ncald, Exosc1, Col5a2, Adgrl2, Rgcc,
Nkd1, Bub1b, Adamts2, Basp1, Uqcrq, Gm15387, Eif4a-ps4, Hmga1, Sobp, Tacc3, Gm37988, Add3, Phf3, Thap11, Wt1, Chek2, Trpv2, Cnot1, Txn2, Gle1, Vapb, Tro, H2bc13, Map1b, Smcr8,
Celsr3, Sin3a, Plekho1, Srl, Epb41, Rpl14-ps1, Rpl7l1, Atp6v1d, Pcnt, Gm1866, Kctd10, Ccdc85c, Adamtsl1, 1700123O20Rik, Prdx6, Zfp462, Gga2, Ppil1, Rtn4rl2, Stmn1, Gm8203, Ogdh, Bag2, Mrpl28, Gli3
